LY-294002-5576
Homo sapiens, Harmonizome dataset CMAP Signatures of Differentially Expressed Genes for Small Molecules

Set type: small molecule perturbation
Association: gene-small molecule associations by differential expression of gene following small molecule perturbation
Measurement: gene expression by microarray

Increased expression (99):
- SV2A (synaptic vesicle glycoprotein 2A)
- PHOX2A (paired like homeobox 2A)
- PRAMEF12 (PRAME family member 12)
- CACNG1 (calcium voltage-gated channel auxiliary subunit gamma 1)
- BGN (biglycan)
- SERPINF1 (serpin family F member 1)
- USP2 (ubiquitin specific peptidase 2)
- FAXDC2 (fatty acid hydroxylase domain containing 2)
- HTR1A (5-hydroxytryptamine receptor 1A)
- IDUA (alpha-L-iduronidase)
- CDKN1C (cyclin dependent kinase inhibitor 1C)
- ATP2B2 (ATPase plasma membrane Ca2+ transporting 2)
- FSCN3 (fascin actin-bundling protein 3)
- COL6A2 (collagen type VI alpha 2 chain)
- DOK1 (docking protein 1)
- DEFA4 (defensin alpha 4)
- CFAP70 (cilia and flagella associated protein 70)
- CTNS (cystinosin, lysosomal cystine transporter)
- IFNA14 (interferon alpha 14)
- ZC3H13 (zinc finger CCCH-type containing 13)
- FLT1 (fms related receptor tyrosine kinase 1)
- ING2 (inhibitor of growth family member 2)
- FLRT2 (fibronectin leucine rich transmembrane protein 2)
- DMTN (dematin actin binding protein)
- GPNMB (glycoprotein nmb)
- TSC22D2 (TSC22 domain family member 2)
- KCNA6 (potassium voltage-gated channel subfamily A member 6)
- RFX2 (regulatory factor X2)
- SLC34A2 (solute carrier family 34 member 2)
- MAP1A (microtubule associated protein 1A)
- DPYSL4 (dihydropyrimidinase like 4)
- MYOC (myocilin)
- PMEL (premelanosome protein)
- TPMT (thiopurine S-methyltransferase)
- TM4SF4 (transmembrane 4 L six family member 4)
- AAK1 (AP2 associated kinase 1)
- EDN2 (endothelin 2)
- CRHR2 (corticotropin releasing hormone receptor 2)
- GSDME (gasdermin E)
- ESS2 (ess-2 spliceosome associated protein)
- WHRN (whirlin)
- TPM2 (tropomyosin 2)
- KLK13 (kallikrein related peptidase 13)
- ZNF423 (zinc finger protein 423)
- ZMIZ2 (zinc finger MIZ-type containing 2)
- SPIB (Spi-B transcription factor)
- PRKCB (protein kinase C beta)
- ACRV1 (acrosomal vesicle protein 1)
- LEFTY2 (left-right determination factor 2)
- C22orf46P (chromosome 22 open reading frame 46, pseudogene)
- PIGR (polymeric immunoglobulin receptor)
- SVEP1 (sushi, von Willebrand factor type A, EGF and pentraxin domain containing 1)
- CTIF (cap binding complex dependent translation initiation factor)
- GNAT2 (G protein subunit alpha transducin 2)
- MFN2 (mitofusin 2)
- GABRR2 (gamma-aminobutyric acid type A receptor subunit rho2)
- PSG5 (pregnancy specific beta-1-glycoprotein 5)
- OXCT2 (3-oxoacid CoA-transferase 2)
- MAPK7 (mitogen-activated protein kinase 7)
- P2RY13 (purinergic receptor P2Y13)
- IFIT1 (interferon induced protein with tetratricopeptide repeats 1)
- NCKIPSD (NCK interacting protein with SH3 domain)
- CROCC (ciliary rootlet coiled-coil, rootletin)
- ADD2 (adducin 2)
- DRD1 (dopamine receptor D1)
- SPAG8 (sperm associated antigen 8)
- TRPV4 (transient receptor potential cation channel subfamily V member 4)
- TMPRSS11D (transmembrane serine protease 11D)
- DOK4 (docking protein 4)
- RABEP2 (rabaptin, RAB GTPase binding effector protein 2)
- LRCH4 (leucine rich repeats and calponin homology domain containing 4)
- ESR1 (estrogen receptor 1)
- EPX (eosinophil peroxidase)
- H1-6 (H1.6 linker histone, cluster member)
- TNFRSF25 (TNF receptor superfamily member 25)
- BLNK (B cell linker)
- CCNK (cyclin K)
- PLXNA2 (plexin A2)
- CYLD (CYLD lysine 63 deubiquitinase)
- GRIK5 (glutamate ionotropic receptor kainate type subunit 5)
- EMILIN2 (elastin microfibril interfacer 2)
- FRMD4B (FERM domain containing 4B)
- FPR1 (formyl peptide receptor 1)
- SLC22A7 (solute carrier family 22 member 7)
- TRAF3IP3 (TRAF3 interacting protein 3)
- GPR85 (G protein-coupled receptor 85)
- KLK1 (kallikrein 1)
- EMX1 (empty spiracles homeobox 1)
- FOXP3 (forkhead box P3)
- AIM2 (absent in melanoma 2)
- CA1 (carbonic anhydrase 1)
- LDLRAD4 (low density lipoprotein receptor class A domain containing 4)
- SLC5A4 (solute carrier family 5 member 4)
- TRBC1 (T cell receptor beta constant 1)
- ATN1 (atrophin 1)
- ING4 (inhibitor of growth family member 4)
- SAYSD1 (SAYSVFN motif domain containing 1)
- MYCN (MYCN proto-oncogene, bHLH transcription factor)
- MAK (male germ cell associated kinase)

Decreased expression (100):
ACBD4, ACSF2, ACTG2, ADGRG2, ALOX12P2, ARHGEF16, ARHGEF17, ATG16L1, BCL11B, BCL9, C1orf159, C1QTNF3, CA11, CBX8, CCNL2, CDKN2AIP, CENPB, CHKB, CHMP6, CLK1, CLSTN2, CNKSR1, COG4, COPZ2, CRY2,
CRYBB2P1, CSRNP2, CST6, CUL7, CYP2R1, DIP2A, DNMT3A, EFNA3, ERCC5, FANCE, FANCF, GFPT2, GPR87, HDAC5, HOXA4, HS3ST3A1, IFI35, JMJD4, KCNMB3, KDM5C, KIAA0319L, KRT15, LINC00339, LRP5L, LZTS3,
MAB21L4, MAGEF1, MAP3K1, MBTD1, MCOLN1, MEX3C, MICAL1, NLRX1, NPIPB3, NUP62CL, NXPH4, OTUB2, PHLPP1, PLA2G15, PLCB3, PLEKHO2, POLL, PREX2, PRPH, PRSS22, PTDSS2, R3HCC1L, RASSF1, RBL1, RPAP2,
RPL23AP32, RRP9, SEMA4D, SH3GL1, SIGLEC15, SMPDL3B, SRD5A3, SREK1IP1, STAG3L4, STX5, TCTN2, THOP1, TMUB2, TPCN1, TWF2, VASH1, VPS33A, YRDC, ZNF16, ZNF184, ZNF250, ZNF329, ZNF74, ZNF83, ZNF862
